CPC006 MDST8 6H-teniposide-1.25
Homo sapiens, Enrichr library LINCS L1000 Chem Pert

Set type: genes differentially expressed after treatment with a drug or compound
Resource: https://clue.io/

Up-regulated or higher (94):
ALPK1, FAIM, KIF18B, STAT3, NCR3, UBE2C, KIF5C, MTMR7, ARHGEF6, FBXO24, EPOR, INPP5D, ARID4B, DTL, MT1G, IQCK, KCNH6, NRG1, IGFBP1, DERA, ADCYAP1, ITFG2, PYCR1, CARMIL1, RNF34,
ATP2C1, AKAP13, BCLAF1, FAH, NOX4, RPAIN, INVS, RAD50, CCL25, ZNF821, AP2S1, C5, CDC42EP1, PMAIP1, JPT2, ZXDC, MAP2K2, ADH5, ITM2B, CAPG, B4GALT4, ARL4A, CLDN7, CCDC177, ZXDB,
ITGA4, TSSK2, ZWILCH, ATF1, CFH, NR3C1, ATXN10, DDB2, ASPA, ZNF83, PKP3, ARID5B, SHTN1, ENDOU, UBQLN2, ITGB5, FAM234B, CAPN10, CYLD, NR1H2, GOLGA2, SYK, EI24, MAPKAPK2, MEIS3P1,
GREM2, RSU1, NBR1, PSMB10, DGCR6L, PPP2R5D, ANXA2P2, ABLIM1, APOE, DLEC1, AGK, CEP83, GYS1, HNRNPH3, KRT12, ZWINT, PKIG, NPM1, ADIPOR2

Down-regulated or lower (72):
AAK1 ACTR5 ADAM28 ALDH6A1 AP1S1 AP1S2 ARHGAP33 ARHGDIB ASB1 ATXN7L1 AXIN1 B4GALT7 BABAM2 BAD BATF BRCA2 C14orf93 C1QB C2CD2 CAPN6 CCDC40 CCL18 CCL5 CD47 CD6
CD86 CETP CHIC2 CLOCK COA1 CPNE6 CTAG2 CTBS DAXX DECR1 DEGS1 DKK3 DNTTIP2 DOP1A EED EHMT1 EIF4B ELAVL4 ERC2 ETFB FERMT2 FKBP4 GABRR2 GFI1B H2AC6
HBB HNRNPH2 HROB ID4 IL16 NGRN OXCT1 PIK3R3 PKLR PLEKHH3 PODXL PRX REEP4 RPN1 SPDL1 SPINK2 STAT5B STX1A TEAD3 YJU2 YRDC ZC2HC1C
